Pathway: WNT
Species: Mus musculus
Database: PROGENy, top 500 responsive genes
Method: consensus signature learned from many pathway perturbation experiments; genes are ordered by significance

Genes that rise when the pathway is active (286):
- Bmp4: weight 5.94
- Npy2r: weight 1.39
- Csf3r: weight 1.93
- Krt23 (keratin 23): weight 4.12
- Msx1: weight 4.13
- Cyp24a1: weight 4.69
- Bmp7: weight 2.09
- Ntf3 (neurotrophin 3): weight 2.27
- Fgd2: weight 1.63
- Ankrd1: weight 5.75
- Foxj2: weight 1.31
- Kif26b: weight 1.36
- Ly86: weight 1.60
- Ano2 (anoctamin 2): weight 1.36
- Sbspon: weight 1.47
- Gfra2: weight 1.37
- Msx2: weight 1.57
- Sntb1: weight 1.77
- Rbms2: weight 2.12
- C2cd3: weight 1.45
- Arl4c (ADP-ribosylation factor-like 4C): weight 3.27
- Camk1d: weight 1.84
- Rap2b: weight 2.33
- Hoxb3: weight 1.15
- B3gnt2: weight 2.17
- Prdm5: weight 0.99
- Il12rb1: weight 0.84
- Mab21l4: weight 2.51
- Upk1b (uroplakin 1B): weight 1.62
- Dlx5: weight 1.64
- Gng11: weight 2.10
- Lpar2: weight 1.26
- Trmt2b: weight 1.80
- Itgb7: weight 1.36
- Hira: weight 1.73
- Desi2: weight 1.10
- Msi1: weight 1.00
- Cd244a: weight 0.76
- Igf1 (insulin-like growth factor 1): weight 1.36
- Tph1: weight 1.01
- Il1rl1: weight 2.08
- Sec31b: weight 1.45
- Hoxb5: weight 1.14
- Aire: weight 0.76
- Cd48: weight 1.58
- Rnaseh2b: weight 1.06
- Igfbp1: weight 1.48
- Slc2a9: weight 0.98
- Cd37: weight 0.98
- Ear2: weight 0.97
- Rnase2b: weight 0.97
- Ear1 (eosinophil-associated, ribonuclease A family, member 1): weight 0.97
- Lpar1: weight 2.01
- Ptger2: weight 2.56
- Mmachc: weight 1.55
- Tom1l2: weight 1.06
- Traf6: weight 1.02
- Mapk9: weight 1.32
- Cd4: weight 0.71
- Scara3: weight 1.68
- S1pr1 (sphingosine-1-phosphate receptor 1): weight 1.65
- Hoxa2: weight 1.21
- Fyb1: weight 1.65
- Tial1: weight 0.79
- Myom1: weight 1.04
- Axl: weight 2.14
- Sh3bp4: weight 1.60
- Tas2r107: weight 1.10
- Tas2r106: weight 1.10
- Tas2r105: weight 1.10
- Tas2r114: weight 1.10
- Pappa: weight 1.33
- Tmprss3: weight 1.69
- Pax6: weight 1.58
- Ch25h: weight 2.80
- Ror1: weight 1.66
- Gk2: weight 0.74
- Avp: weight 0.68
- Kiss1: weight 0.97
- Tmem62: weight 1.21
- St7l: weight 0.71
- Pofut1: weight 0.90
- Stx18 (syntaxin 18): weight 1.12
- Map4k1: weight 0.89
- Dnase2a: weight 1.51
- Dapp1: weight 1.72
- Bdh1: weight 1.26
- Ovgp1: weight 1.14
- Cep112: weight 0.77
- Cps1 (carbamoyl-phosphate synthetase 1): weight 1.65
- Smg9: weight 0.79
- Tns4: weight 1.30
- Ndp: weight 1.76
- Pkp2: weight 1.62
- Sgpl1: weight 1.47
- Ncf2: weight 2.15
- Exosc10: weight 0.88
- Ptpn2 (protein tyrosine phosphatase, non-receptor type 2): weight 0.94
- Ing3: weight 1.19
- Vav1: weight 1.03
- H4c4: weight 1.40
- H4c12: weight 1.40
- H4c9: weight 1.40
- H4c1: weight 1.40
- H4c8: weight 1.40
- H4c16: weight 1.40
- H4c2: weight 1.40
- H4c6: weight 1.40
- H4c11: weight 1.40
- H4c3: weight 1.40
- H4c17: weight 1.40
- H4c14: weight 1.40
- Ice2: weight 1.17
- Cntfr: weight 0.68
- Mtus2: weight 0.65
- Edn1: weight 3.02
- Fgf4: weight 0.53
- Cldn10: weight 1.20
- Brme1: weight 0.61
- Sptssa: weight 1.82
- Gga3: weight 0.65
- Hoxb1: weight 0.60
- Pde1b: weight 0.65
- Nckap1l: weight 0.78
- Rhobtb3: weight 1.89
- L2hgdh: weight 0.78
- Ucp2 (uncoupling protein 2 (mitochondrial, proton carrier)): weight 2.71
- Eno3: weight 0.91
- Csnk2a2: weight 1.20
- Ncf4 (neutrophil cytosolic factor 4): weight 0.94
- Mutyh: weight 1.11
- Pals1: weight 1.50
- Pygo1: weight 0.83
- Neurod4: weight 0.65
- Eci1: weight 1.15
- Abhd6: weight 1.14
- Tas2r4: weight 0.87
- Prss21: weight 0.78
- Thg1l: weight 1.28
- Pnliprp1: weight 0.46
- Cubn: weight 0.92
- Gmps: weight 1.26
- Cryba2: weight 0.81
- Lsm8: weight 0.98
- Tyrobp (TYRO protein tyrosine kinase binding protein): weight 0.77
- Tcp11l1: weight 0.91
- Pecam1 (platelet/endothelial cell adhesion molecule 1): weight 0.97
- Dgke: weight 0.73
- Mmp24: weight 0.69
- Odr4: weight 1.00
- Cst8: weight 0.57
- Ssr3: weight 1.67
- Serpinb5: weight 1.32
- P2rx1: weight 0.75
- Gemin7: weight 0.73
- Otulinl: weight 1.78
- Rab3b (RAB3B, member RAS oncogene family): weight 1.57
- Nsun3: weight 0.63
- Tspan8: weight 1.53
- Zdhhc18: weight 0.70
- Ppfibp1: weight 1.02
- Vgll1: weight 0.88
- Vps51: weight 1.27
- Nap1l1: weight 1.13
- Pcp4 (Purkinje cell protein 4): weight 1.56
- Malt1 (MALT1 paracaspase): weight 2.01
- Rpl15: weight 0.81
- Kcnab1: weight 0.47
- Eda2r: weight 0.77
- Fan1: weight 0.65
- Btf3: weight 0.52
- Rpl11: weight 0.91
- Slc6a2 (solute carrier family 6 (neurotransmitter transporter, noradrenalin), member 2): weight 0.37
- Zfand1: weight 1.41
- Atp5pb: weight 0.74
- Fam110b: weight 1.17
- Hoxb2: weight 1.21
- Ovol1 (ovo like zinc finger 1): weight 0.97
- Ucp1: weight 0.54
- Pstpip2: weight 1.89
- Ern2 (endoplasmic reticulum to nucleus signalling 2): weight 0.50
- Ftsj1 (FtsJ RNA 2'-O-methyltransferase 1): weight 1.17
- Efcc1: weight 0.54
- Smad2: weight 0.76
- Dph5 (diphthamide biosynthesis 5): weight 1.24
- Myo19: weight 0.98
- Zfp426: weight 1.07
- Vsx1: weight 0.42
- Cmklr1: weight 0.66
- Yars2: weight 0.82
- Pan2: weight 1.35
- Actr1b: weight 0.77
- Mtif2: weight 1.26
- Cdh2 (cadherin 2): weight 1.16
- Ptcd2: weight 1.07
- Agtpbp1: weight 1.05
- Nudt13: weight 0.77
- Kcna10: weight 0.57
- Dennd1c: weight 0.76
- Nr2f2: weight 1.47
- Mmp20: weight 0.58
- Fgl2: weight 1.03
- Drd2: weight 0.45
- Zfp804a: weight 1.52
- Plekhg6: weight 0.78
- Lbh: weight 2.30
- Rin3: weight 0.59
- Elf5: weight 0.88
- Pdgfc: weight 1.75
- Fkbp10: weight 0.86
- Lrpprc: weight 0.91
- Pde8a: weight 0.83
- Anapc10: weight 0.96
- Gtpbp3: weight 0.71
- C8a: weight 0.52
- Mus81: weight 0.81
- Kcnd3: weight 0.50
- Hexb: weight 0.98
- Bmp5: weight 0.84
- Xk: weight 1.57
- Hao1: weight 0.53
- Gnat2: weight 0.58
- Ppp1r14d: weight 0.77
- Psors1c2: weight 0.53
- Cdk5rap3: weight 1.13
- Elac1: weight 0.89
- Hoxd12: weight 0.62
- Cfap70: weight 0.54
- Ccnb1ip1: weight 1.56
- Irf2bp1 (interferon regulatory factor 2 binding protein 1): weight 0.56
- Mthfd2l: weight 0.82
- Dlg1: weight 0.87
- Fzd9: weight 0.63
- Tead4: weight 1.29
- Smug1: weight 0.63
- Prg3 (proteoglycan 3): weight 0.41
- Parp11: weight 0.71
- Terf1: weight 0.93
- Cnih1: weight 1.00
- Ppard: weight 0.94
- Sema3a (sema domain, immunoglobulin domain (Ig), short basic domain, secreted, (semaphorin) 3A): weight 1.76
- Sh3tc2: weight 0.92
- Ehf: weight 1.40
- Smad1: weight 1.26
- Plcb2: weight 0.56
- Crtam: weight 0.90
- Zfp473: weight 1.03
- Plxdc2: weight 1.51
- Ncald: weight 0.88
- Ncam2: weight 0.89
- Ptprc: weight 0.61
- Pfkfb1 (6-phosphofructo-2-kinase/fructose-2,6-biphosphatase 1): weight 0.43
- Ogg1: weight 0.56
- Hes2: weight 0.49
- Pnmt: weight 0.51
- Timm9: weight 1.13
- Rps23: weight 0.75
- Trmt61a: weight 0.64
- Exosc1: weight 0.53
- Hoxb6: weight 0.56
- Elp5: weight 0.75
- Tex12: weight 0.45
- Sec23b: weight 0.96
- Zcwpw1: weight 0.54
- Naaladl1: weight 0.47
- Cacng4: weight 0.67
- Npl: weight 0.77
- Mmp2: weight 1.13
- Gdpd3: weight 1.00
- Scel: weight 1.06
- Bcl2l1: weight 1.25
- Slc7a6: weight 1.25
- Scmh1: weight 0.90
- Psmg2: weight 1.03
- Neurl1a (neuralized E3 ubiquitin protein ligase 1A): weight 0.41
- Alg5: weight 0.67
- Efna2: weight 0.44
- Lpar6 (lysophosphatidic acid receptor 6): weight 1.18
- Chrm4: weight 0.53
- Gid4: weight 0.93
- Mapk4: weight 0.35
- Gsr: weight 1.17
- Mcoln1: weight 0.88
- Pnoc: weight 0.54
- Lrrc42: weight 0.83
- Cnksr2: weight 0.76

Genes that fall when the pathway is active (214):
- Fgf20: weight -2.09
- Alox12: weight -2.39
- Syt12: weight -1.25
- Slc7a8: weight -2.48
- Gpr22: weight -1.02
- Tctn2 (tectonic family member 2): weight -1.52
- Pla2r1: weight -1.15
- Cplx2: weight -1.04
- Syk: weight -1.72
- Tdrkh: weight -1.71
- Tshz2: weight -1.23
- Foxf1: weight -1.93
- Olfm4: weight -1.42
- Avpr1a: weight -0.58
- Rasgrp2: weight -1.28
- Cldn4: weight -1.90
- Asb4: weight -0.73
- Kcnj10 (potassium inwardly-rectifying channel, subfamily J, member 10): weight -1.43
- Kcnj5: weight -0.97
- Angpt1: weight -1.93
- Wfdc2 (WAP four-disulfide core domain 2): weight -1.32
- Fasl: weight -1.44
- Sel1l3: weight -1.62
- Cp: weight -1.96
- Hunk: weight -0.82
- Foxo4: weight -1.44
- Il36a: weight -0.81
- Bcorl1: weight -0.73
- Cdx2: weight -0.89
- Il17rc: weight -0.88
- Ptgfr: weight -1.71
- Slc45a2: weight -0.78
- Slc17a1: weight -0.63
- Vps26a: weight -0.82
- Htr2a: weight -0.77
- Rnf128 (ring finger protein 128): weight -2.49
- Itgb3: weight -1.97
- Ube2z: weight -1.18
- Dsg1b: weight -0.84
- Dsg1a: weight -0.84
- Dsg1c: weight -0.84
- Erg: weight -0.63
- Chrnb4: weight -0.70
- Sema6d: weight -1.30
- Epb41l4a (erythrocyte membrane protein band 4.1 like 4a): weight -1.38
- Ntrk2: weight -0.67
- Rps6ka5: weight -1.68
- Eps8l1: weight -1.04
- Ctf1: weight -1.01
- Npy5r: weight -0.90
- Cnga1: weight -0.94
- Rhoh (ras homolog family member H): weight -0.89
- Dmpk: weight -1.00
- Ece1: weight -1.62
- B3galt5: weight -0.86
- Fhl1: weight -1.64
- Lat2: weight -0.90
- Cacng2: weight -0.59
- Fndc4: weight -0.83
- Opn1sw (opsin 1 (cone pigments), short-wave-sensitive (color blindness, tritan)): weight -0.66
- Retreg3: weight -1.48
- Wdtc1: weight -0.86
- Pou2f3: weight -0.82
- Ptafr: weight -1.27
- Tacr1: weight -0.74
- Slc15a1: weight -0.61
- Slc9a5: weight -0.48
- Cd53: weight -0.59
- Dhcr7: weight -2.24
- Otud7b: weight -0.81
- Trf: weight -0.95
- Magi1: weight -0.62
- Capn1: weight -1.09
- Bcap31: weight -1.08
- Lrrtm2 (leucine rich repeat transmembrane neuronal 2): weight -0.97
- Gmeb1: weight -0.86
- Slc2a5: weight -0.94
- Plxna1: weight -1.10
- Sirt4: weight -1.01
- Crygd: weight -0.63
- Atp6v1b1: weight -1.03
- Dbn1: weight -1.17
- Cd82: weight -2.26
- F2rl3: weight -0.61
- Zbtb7a: weight -0.54
- Cd22: weight -0.72
- Bbx: weight -1.43
- Thrb: weight -1.20
- Ctnna3: weight -0.56
- Eda (ectodysplasin-A): weight -0.37
- Rlbp1: weight -1.00
- Hcn2: weight -0.65
- Pip5k1c: weight -0.98
- Gsn: weight -1.08
- Ckmt2: weight -0.65
- Sncg: weight -0.67
- Rreb1: weight -0.52
- Nek3: weight -1.09
- Rtf1: weight -0.71
- Tln1 (talin 1): weight -0.72
- Tsc22d4: weight -0.82
- Ctnnb1: weight -1.20
- Slc38a3: weight -0.96
- Osbp: weight -0.72
- Lime1: weight -0.77
- Elf3: weight -2.51
- Epb41l2: weight -1.09
- Crisp1: weight -1.31
- Trpv2 (transient receptor potential cation channel, subfamily V, member 2): weight -0.85
- Lztfl1: weight -0.98
- Plxnb3 (plexin B3): weight -1.10
- Pip4k2c: weight -1.01
- Plin3: weight -1.30
- Usp20: weight -0.84
- Dhrs7: weight -0.91
- Esyt1: weight -1.13
- Bcl2l11: weight -1.42
- Gatm: weight -0.81
- Atp6v0a4: weight -1.37
- Nbea: weight -1.61
- Fshb: weight -0.54
- Bicdl1: weight -0.81
- Nr2f6: weight -0.69
- Etv5: weight -2.50
- Pnliprp2: weight -0.64
- Gpr18: weight -1.08
- Wfdc8: weight -0.56
- B3galt4: weight -0.90
- Cryz: weight -1.59
- Unc45a: weight -0.51
- Ets2: weight -1.84
- Glce: weight -1.85
- Dgkg: weight -0.73
- Fbxo3: weight -0.85
- Hand1: weight -0.60
- Slc2a2: weight -0.59
- Chmp7: weight -0.77
- Akap10: weight -0.85
- Btbd3: weight -1.44
- Rgn: weight -0.71
- Prkcg: weight -0.49
- Slc67a2 (solute carrier family 67 member 2): weight -0.71
- Plekhs1: weight -1.24
- Chi3l1: weight -1.59
- Gmfg: weight -1.02
- Abcd1: weight -0.85
- Oat: weight -1.43
- Il12a: weight -1.32
- Tgfbr1 (transforming growth factor, beta receptor I): weight -1.29
- Efnb1: weight -0.73
- Sun2: weight -1.10
- Or10h28: weight -0.59
- Mvk: weight -0.75
- Mindy1: weight -1.29
- Klhl41: weight -0.71
- Ccr1: weight -1.31
- Atp7b: weight -1.06
- Muc13: weight -0.92
- Pwwp3a: weight -0.81
- Slc17a4: weight -0.44
- Pip4k2b: weight -0.52
- Pdcl: weight -0.71
- Rab11b: weight -0.63
- 6430548M08Rik: weight -0.99
- Herpud1: weight -1.61
- Slc26a4 (solute carrier family 26, member 4): weight -0.93
- Sntb2 (syntrophin, basic 2): weight -0.83
- Chpf: weight -0.96
- Fgf9 (fibroblast growth factor 9): weight -1.07
- Prkd2: weight -0.94
- Baiap3: weight -0.47
- Fam32a: weight -0.95
- Isyna1: weight -1.01
- Insig1: weight -2.93
- Kbtbd4 (kelch repeat and BTB (POZ) domain containing 4): weight -0.96
- Hspa4l: weight -1.71
- Diras2: weight -0.78
- Aldh1a3 (aldehyde dehydrogenase family 1, subfamily A3): weight -2.29
- Emid1: weight -0.43
- Unc5c: weight -0.61
- Gls: weight -1.01
- Acsm1 (acyl-CoA synthetase medium-chain family member 1): weight -0.46
- Olfml2b: weight -0.95
- Trim17 (tripartite motif-containing 17): weight -0.65
- Tmem176a: weight -0.76
- Hivep3: weight -0.95
- Atp6ap2: weight -0.69
- Ptpn7: weight -0.74
- Med31: weight -0.66
- Cideb: weight -0.81
- Erp44: weight -0.56
- Lrfn4 (leucine rich repeat and fibronectin type III domain containing 4): weight -0.76
- Mtss2: weight -0.66
- Slc5a7: weight -0.39
- Acvr1b: weight -0.44
- S100a6: weight -1.40
- Fabp6: weight -0.65
- Zcchc24: weight -1.69
- Atp1a1: weight -0.98
- Agpat2: weight -0.99
- Pou3f1: weight -0.47
- Ttc39a: weight -0.57
- Taok2: weight -0.50
- Pnpla2: weight -0.73
- Ip6k1: weight -0.85
- Pofut2: weight -0.43
- Tbc1d8b: weight -0.92
- Arhgap32 (Rho GTPase activating protein 32): weight -0.93
- Tent5c: weight -1.39
- Topors: weight -0.98
- Prdx3: weight -0.68
- Serpini1: weight -1.46
- Gzmb: weight -1.61
- B3gnt3: weight -0.87
